Screen: Cell-essential genes in NB4
Species: Homo sapiens
Database: BioGRID ORCS
Description: The Wang et al., 2017 library contains the Wang et al., 2015 library + a sub-library targeting 497 additional protein-coding genes
Cells: NB4 (Acute Myeloid Leukemia Cell Line)
Setup: Timecourse, 14 Doublings
Phenotype: cell proliferation
Library: Focused Ras Synthetic Lethal Human CRISPR Knockout Library (CRISPRn, knockout, Cas9)
Format: Pool, negative selection
Genes scored: 18663
Analysis: Log2 Fold Change (L2FC)
Hit criterion: Score.1 (CRISPR Score (CS)) < -1.0
Study: Wang T (2017), PMID 28162770

Hits (2454):
WDR77, TXNL4A, RPL23A, MYC, DYNC1H1, RUVBL2, PRMT5, FTSJ3, RPL32, SRSF1, PUF60, KPNB1, SRSF2, EXOSC4, PRPF8, PTPMT1, COPB2, SCD, GOLGA6L1, DNM2, YARS2, BCL2, AIRIM, PRPF19, MYBBP1A,
CDIPT, RRM1, DBR1, SARS1, BUB3, CDC16, PRPF38B, SEC22B, MRPL4, EIF3D, GMPPB, EIF4A3, FARSA, GPN2, ESPL1, ATP1A1, ATP6V0C, RPL13, RPL8, DDX23, ATP2A2, EFTUD2, RPL36, SPC24, RCC1,
UMPS, TUBB, PSMB6, EEF2, TFRC, CCT2, DDOST, CDC20, CCT3, RPS3A, RPL38, HEATR1, RPL14, GART, HSD17B10, ENO1, SMC2, CKAP5, DHFR, EIF6, WDR18, RPL27A, MCL1, IPO13, SMC1A,
POLR2J3, NFS1, QARS1, IARS1, COQ4, RBM39, TRRAP, EXOSC6, RPL9, POLR2L, KIF11, RBM8A, DDX54, RUVBL1, RRM2, TRAPPC1, DDX21, ACO2, HDAC3, PSMG3, RAD51D, RRS1, DHX33, CIAO3, VPS28,
MAK16, MARS2, XPO1, ATL2, ERCC2, RARA, MYB, PRPF6, FNTB, WASHC1, RPS15A, SAP18, SF3A1, CBFB, MRPS16, PPP2CA, TONSL, PLK1, RPP21, YARS1, MFAP1, WDR82, SF3A2, AURKB, RPL3,
SEPSECS, ATP6V1A, CCT4, SNRNP25, CCT5, TRMT112, PPP4C, ATIC, WDR1, MED11, RFC2, TBCC, RPA1, OGDH, HSPE1, RFC5, IARS2, RPL15, GINS2, INTS3, NELFB, PAFAH1B1, RPL18A, NSMCE3, CCT6A,
RFC3, POLR2I, RPS15, RPL11, CTPS1, EMC7, MVD, CPSF1, VARS1, HNRNPH1, SAE1, ALG2, NRDE2, PFAS, NCBP2, PSMD2, DDX20, SCAP, PES1, CNOT1, CFAP298, POLR2C, RBM14, RBM14-RBM4, LSM2,
PSMB7, ANAPC2, EPC2, ZC3H4, RPS8, TKT, KATNB1, MCMBP, TAFAZZIN, SRRM1, HARS1, ITPK1, CDC123, SMC3, GABPB1, POLR1B, ICAM5, LRR1, ARL2, RPL13A, GPS1, NOP58, TSLIG1, MED12, SF3B3,
NAA25, PSMA7, NOC3L, GAK, NARS1, HCFC1, PGD, RPL10, DHDDS, TPX2, HAUS5, TYMS, GTF2B, FKBPL, PCNA, PCBP1, AQR, SNRPE, PPP2R1A, THOC3, KRAS, MED16, HSPA9, COX11, METTL16,
PRIM2, UROD, TSR2, NDOR1, SPAG5, RPL37A, TUBB4B, CDC45, SNAPC4, DDX27, VPS25, DUT, PMF1, IMP3, RPRD1B, URB2, PPAT, DDX56, CFAP20, EIF5, TP53RK, METTL1, RAF1, MICOS10, WDR43,
SLC7A6OS, H3C13, DTYMK, UBE2I, GUK1, RACK1, GFER, CLTC, CIAO2B, FDPS, FEN1, PSMD4, EEF1A1, ADSL, RPL18, RPS13, CENPM, SS18L2, CPSF3, WDR74, ATR, RPL37, POLR2J, KIN, HEATR6,
POLA1, ZNF541, PRC1, POLR2J2, MCM3, LIPT2, ZBTB11, DOLK, PHF5A, POLE2, RFT1, ATP6V1F, ROMO1, RPS28, GCLC, POLA2, TBCB, ALG1, MRPS34, COPA, KDM8, RABGGTA, NUBP1, ACTR8, TARS2,
POLR3H, RAD9A, TERF2, NOP16, MED20, SF3B2, FPGS, INTS9, ICAM3, UBE2M, CDK9, DARS2, SF3A3, UTP23, SNRPD1, DDX49, DKC1, ALDOA, NHP2, PPP1R11, PWP2, CARS1, MRPS14, HEMK2, TUBGCP2,
HSPA5, NOC2L, RPS19, BUB1B, PSMD13, DNAJA3, RGPD5, RGPD6, ECD, SF3B5, PMVK, USP5, RPS4X, DDX39B, RPS3, STEAP3, RPL7A, DPH6, H2AC14, RPSA, ZGLP1, NCAPD2, ISCU, CIAO1, MAT2A,
RPL4, SART1, PGK1, POLR2A, UBA2, ANAPC4, KIF15, KNTC1, RPS9, NAA10, PPIL2, SARS2, SHQ1, NCAPH, SEC13, EIF3C, DDX46, SON, EARS2, GOLGA8N, PSMB4, EIF3CL, PRORP, MARCHF5, CTU2,
SSU72, RPL27, COX17, RPE, EIF2S1, DNLZ, GOLGA8O, NDC80, RSL24D1, POLG2, FARSB, RPS23, CHAF1A, GAPDH, NUP160, PPCS, AFG2B, RPL6, PTMA, H3C15, H3C14, DDB1, SF3B4, BCS1L, CENPW,
CSE1L, NUDC, TBCD, PSMA6, THAP11, PDE4DIP, ADSS2, SNRPD2, HNRNPK, TPI1, PELP1, PFN1, PSMA3, PWP1, RPP30, IGF1R, TYK2, SNRPF, PKM, PARG, CHMP4B, ELP6, KAT7, SDHB, PML,
RPS27A, GRWD1, MRPS22, GCSH, EIF5A, GEMIN4, WDR75, ARMC7, MED1, U2AF1, DHX9, SLC25A26, AP2S1, NSA2, RBBP5, ZMAT2, DCTN3, USO1, CAD, GEMIN5, TRNAU1AP, PSMD6, RPS7, HSD17B12, TIMELESS,
CEBPA, DDX51, PKMYT1, SF3B1, RPS12, NAT10, NOP2, ALYREF, POLR1C, RPL24, SMU1, RNH1, RPLP0, CDCA8, RPL7, COX15, TBCA, SKIC8, SPOUT1, MAU2, GTF3C1, ACTR1A, CCT8, H2AC21, POLR2E,
UTP20, 729574, MYH9, DHX15, U2AF2, RAD51, LUC7L3, ARPC4, RARS1, NSF, POP5, SNRPD3, XRN2, ASH2L, PRPF4, CDT1, CPSF2, ELP3, PNN, DCTN5, FDXR, MRPL41, SF1, GET1, CCNB1,
PGAM1, TACC3, CARS2, AARS2, GFPT1, SLC20A1, WDR33, ZPR1, H2BC13, RPL10A, CDC73, COASY, BUD31, FBL, PSMD14, CDCA5, LIAS, NBPF15, CLP1, TEDC1, CHMP2A, YRDC, CDC23, GNB1L, GTF3A,
MRPL34, EIF3I, EIF2S3, SNU13, DCAF7, PIAS1, KIF18A, BIRC5, LMO2, STK11, ATP5F1D, VMP1, ATP6AP1, ICAM4, SRSF7, PFDN6, SMC4, RAN, TELO2, PTPN23, RNGTT, GTPBP4, ATP6V1D, OSBP, SPDYE5,
TRPM7, TSEN54, TTC14, MRPS6, WEE1, PSMC5, RPL19, SRBD1, RPL28, DHODH, EIF3E, VARS2, WARS1, KRI1, DIS3, MARS1, MTRNR2L7, LARS2, NUP85, ELAC2, HNRNPC, RPN1, TOP1, CDC27, POLR1A,
POLR2G, DNM1L, ERH, RPL26, PMPCA, PSMD1, GOLGA6A, CEP57, SHOC2, RPL23, ATP6AP2, GPN3, ORC1, PSMC4, RAD51C, RPL30, HSCB, MASTL, NDE1, FDX2, CDC5L, DCAF1, RABGGTB, DTL, HJURP,
EMC6, LAS1L, MTG2, SACK1E, H2BC15, DHRSX, SNRNP70, RPL5, SEPHS2, COPB1, RPS29, GGA3, CEBPZ, RPAP1, DPH3, RMP64, ZNG1C, ZNG1E, MED30, TRIM28, EIF4A1, POLR1G, CDK1, CACTIN, GOLGA6L4,
ATP6V1B2, DBP, SEC61A1, AK2, FAU, EXOSC2, MCM4, PAM16, RPS2, TFPT, INO80, NOC4L, HEXIM1, CDS2, MMS19, COPE, EIF3G, VCP, PRMT1, RAD17, MAD2L1, COA5, RPL12, USP39, UBA1,
NPIPB5, RFK, SDHA, NUF2, TUT1, NOL12, TANGO6, TRAPPC5, IKZF1, NUDT21, WDR55, PSMB3, PCBP2, POLD2, TMEM41A, TBC1D3B, RNASEK, SDAD1, DMAP1, NOL9, OSGEP, TARS1, SUPT5H, WAPL, PNKP,
PHB2, HUS1, SCO2, FAM50A, NVL, ATP6V0B, IMP4, DAD1, CSNK1A1, PGM3, ARCN1, DDX11, GSPT1, SNF8, XRCC3, PSMD12, PPAN, PPAN-P2RY11, PRPF38A, NUP133, PPA2, CFAP410, FCGR1BP, RAD21, DAXX,
SLC1A5, RPS16, RBBP6, CCNF, DARS1, UQCRC2, HAPSTR1, DHX8, PIK3C3, SNIP1, PSMD7, THOC1, BYSL, CCT7, CYC1, YY1, PSMA1, AHCTF1, POP4, PPP1R8, ORC6, H2AC13, UBA3, DNAAF10, ZNF574,
DPAGT1, WDR12, EMG1, ANAPC11, EXOSC7, UQCRC1, BRF2, ETF1, PHB1, XRCC6, ARL17B, LTO1, GSS, ILF3, NUS1, CTAGE8, KARS1, PPWD1, GNL3L, H2AC18, H2AC19, NOP9, RPS10, PABPN1, URB1,
WNK1, LSM4, HARS2, WDR3, POLR2D, NSL1, ABCE1, DLD, TTI1, GNL3, GOSR2, NAPA, EIF5AL1, RANGAP1, MRPL57, POLE, PRPF18, PRPF31, VMA22, HAUS1, MCM7, PET117, UXT, DYNC1I2, FAM86B2,
RBX1, SGO1, BICRA, COG4, XAB2, RPP25L, RPS14, THOC7, MRPL12, H2BC18, PCF11, ELL, SNUPN, CCNH, TRIM49D2, ICAM1, ZNF622, AMY1A, AMY1B, AMY1C, PSMC6, SAP30BP, PYROXD1, LSM7, ABHD11,
MAX, RPS11, NIP7, CHAF1B, LARS1, NOB1, NUTF2, CLNS1A, SREBF1, CSNK2B, ABCB7, POLR2B, RBM25, BUD23, CYB5B, POP7, DYNC1LI1, PPA1, DDX5, PMF1-BGLAP, DONSON, CHTF18, AAMP, TIMM10, TTC27,
TOE1, CMTR1, COPS5, PSMC3, TRIAP1, INTS11, PLRG1, SRP19, SULT2B1, DYNLL1, TSEN34, HNRNPU, RPS20, MTREX, MRTO4, CHD4, HAUS4, CSTF1, CTCF, DOHH, PSMD3, GPN1, SNRNP35, CENPA, NOP10,
UPF2, METTL3, RPLP1, DPH5, TPT1, SPACA4, NAMPT, DDX1, PPCDC, RBM28, DSN1, SIN3A, SNRPA1, TRAIP, CHERP, TADA1, AP2M1, GABPA, EEFSEC, ZNHIT2, VPS13D, ZBTB35, TBC1D3F, PRPF3, SLC35B1,
MAD2L1BP, PSMC2, UBL5, GINS3, MTPAP, UTP4, INCENP, NSMCE1, RPS6, MRPL20, INTS13, DDX47, MED18, WDR4, ACTL6A, CHMP6, BANF1, NAA15, ILF2, CHEK1, SGF29, GRIN2D, SNAPC5, CTDSPL2, NCAPG,
BCCIP, EIF1, RPL34, MED24, TUBD1, AURKA, NEFM, PDAP1, GTF2H2, MED22, CTDP1, SKA1, SUPT20H, TAF6L, NPIPA1, DNAJC9, TAF6, H2BC21, ODAD1, EXOSC10, PCYT1A, TEX10, ELP5, FARS2, POLR3E,
NCBP1, TBC1D3C, YJU2, CDK13, ZNG1F, EXOSC3, TRIM49D1, RCC1L, TBC1D3, MECR, SLC4A1, ATP5F1B, GTF2H2C, PRUNE1, TRAPPC4, TMEM143, FAM86B1, CCDC9, MRPL17, AFG3L2, RPL35, CYCS, NPIPB9, GADD45GIP1, NAA50,
BRD1, SUPT16H, DHPS, SSRP1, CARD8, YTHDC1, EIF2B3, TTC5, TAF5, SPHK2, PPP1CB, ATP6V1G1, RPUSD4, RAVER1, GRPEL1, GOLGA8J, NBPF14, PRKRIP1, SOD2, GARS1, NUP43, PAICS, ARHGAP11B, RNF113A, CHORDC1,
SUPV3L1, PDCD2, SNW1, CTR9, SCYL1, IPO7, ZFP36L2, MRPL46, HAUS8, GOLGA6B, GOLGA8R, H2AC20, HNRNPA2B1, AATF, CFL1, LIG3, GPX4, HINFP, OIP5, PAK1IP1, UHRF1, WDR36, RGPD8, SETDB1, MMS22L,
PGS1, SNRPG, HGS, GNL2, FASTKD5, H2BC4, NUP98, CALM3, SKA3, SMNDC1, TTI2, SNRPB, GNG5, NGDN, MED8, SNRNP200, UTP15, MCM3AP, SDE2, NPRL3, DDX18, TRMT5, TUBB8, DHX38, EIF2B2,
EIF1AX, YME1L1, MRPL43, PNO1, POLR3K, PPIA, AURKAIP1, SLC4A7, CUL3, TEFM, AHCY, RRP1, RACGAP1, CTC1, LSM3, PCID2, ZSWIM9, GLE1, KEAP1, MAMSTR, LTV1, H2BC7, RBBP4, UQCRFS1, LONP1,
OXSM, MRPS27, RPL35A, GGPS1, TBC1D3G, KIF14, MRPL9, CCNK, MMGT1, SRSF3, ELP1, ZNF830, HYOU1, VPS45, IDH3A, UPF1, HTATSF1, PSMD8, RUMY4, NUBP2, RFC1, USP37, WTAP, NEK1, EMC3,
NUMA1, ANKLE2, BRD10, NBPF10, DNAJC17, COPS2, MIS18A, RPL39L, ZMAT5, PSMD11, CDK12, NFYA, PPP6C, SYNGR4, EMC1, MED9, PNPT1, STRAP, TBC1D3H, LENG8, EIF1AD, PI4KB, VRK1, PREX1, LPCAT1,
TUBG1, MRPS24, RIOK2, H2BC3, ISG20L2, MEAF6, SEC23B, POLR1H, RBM22, EMC4, GTSE1, SPRTN, ACIN1, DCTN2, TIMM23, DAP3, DNMT1, PREB, TADA3, MBTPS2, GATB, UNC13D, MLXIP, PTPA, BTG1,
RBMX, SUPT6H, TTYH1, ZNG1B, THOC2, ELOB, RTTN, SOD1, ASPM, STRIP1, SACM1L, RBM17, TSLIG3B, GATA2, SMC5, TCP1, CCDC137, HMGCS1, NTN5, STN1, UFD1, RMP24, LDB1, POLRMT, EIF4G2,
GINS4, NUDCD3, RINT1, CDC37, NRF1, DDX42, VPS16, STRN4, RPS18, HMGCR, SPTLC2, ARL17A, SETD1A, RBM19, UTP6, C5AR2, NEDD8, POLD3, COPS4, EPRS1, RPS5, STMN1, NSMCE2, INAFM1, COA6,
COX4I1, METAP2, MTHFD1, UBR4, CTAGE9, MUC16, PRIM1, PSTK, WDR7, PPIAL4D, AEBP2, ADAT3, CEP192, POLR1E, TFIP11, TRMT61A, HMGB1, TAF1C, ZNG1A, ERCC1, ZNF492, EIF2S2, SAMD1, TEN1, YAE1,
COPS6, TSR1, ZBTB7B, PEX12, PRELID1, SYF2, ESS2, GMPS, GPKOW, CUL7, PHF12, RABIF, WRAP53, NOL10, EBNA1BP2, HSPA8, TAMM41, DDX10, IBA57, WBP11, C6orf132, INTS5, RTF1, CA11, NOP56,
ACTR5, SLC25A19, UBE2J2, GFM1, PSMC1, HNRNPM, ACTR2, SREBF2, WDR46, FURIN, SUZ12, RHOA, CAPZB, HNRNPL, RSRC2, NUP214, UBTF, NR2C2AP, CEP131, NFYC, CWC15, SNAPC2, ARIH1, EXOC3, KAT5,
MRPS11, ANAPC5, C14orf93, ZCRB1, TWNK, ARHGAP35, FUT1, H2AX, JUNB, CHD8, KIF23, TRIM24, LSG1, MED7, FIP1L1, MIPEP, MOCS3, PPIL1, POLR1F, GEMIN8, CDIN1, KMT2B, USP9X, ANP32CP, CCNA2,
CAB39, TMX2, SEPTIN7, ZNHIT3, EXOC3L4, NXF1, GRAPL, RPS17, RPP38, CHMP1A, MRPS25, ZBTB2, PSMB2, RPTOR, SPAG7, RPS25, BORA, ENY2, MICALL2, SLC8A2, MCM6, YJU2B, HYPK, TUBGCP5, IFITM2,
PSMA2, FAM157A, POLR2H, GTF2H2C_2, MCM2, MTF1, NSUN4, RTCB, ST8SIA1, PDE4A, NUP88, AFG2A, SPDL1, DEPDC5, RTEL1, OAZ1, QTRT1, SPC25, PDRG1, CCZ1, FH, MED17, PMPCB, DPY30, FXN,
SYVN1, RARS2, CDC40, DHX35, HIRA, SUPT7L, ANKRD49, ATP6V1E1, SLC29A1, ZC3H3, DNAH10, ITPR2, NUP93, NOP53, RPLP2, XRCC5, MPI, CFLAR, SRRT, TRNT1, ANAPC10, RUMY2, MRPS5, PPP4R2, SEC62,
TOMM22, CAND1, LYRM4, MRPS18C, PSMB5, CRLS1, DHX37, RAB10, SKA2, RCL1, TAF2, ZFTA, NAA35, NRBP1, CCNQ, KDM1A, RPF1, WAC, RILPL1, TP53TG3, TP53TG3B, TP53TG3C, CENATAC, MEX3C, THOC5,
SUMO2, ACLY, MAPK1, NBPF12, NDUFA13, POLR3C, EXOC2, MTOR, ZWINT, LRPPRC, NCOR2, CTAGE4, C9orf78, SRP72, CINP, MAD2L2, METAP1, NDUFA7, MRPS10, RPL31, FDX1, RPEL1, ATRIP, NKAP, CYTH2,
DENND2A, THOC6, EVPL, PUM3, INTS1, HSPA14, MED19, PQBP1, MBTPS1, PRKD2, RUMY1, MRPL38, RPL17, GRB7, CRNKL1, KRR1, UBA52, MYH7B, CNOT3, POLR3B, H4C14, H4C15, ABT1, UBE2K, KDSR,
GIGYF2, KDM2A, SPTBN2, PRELID3B, COPS3, MRPL53, SYT15, ELOC, LCMT1, NDUFAB1, GINS1, IMPDH2, TTC1, PPP1R18, MRPS21, NOM1, TBL3, MBNL1, RNMT, ABCF1, CCZ1B, DPH1, EIF3A, FOXD4, MRPS18B,
DCTN6, GTF3C3, MVK, USP17L21, EIF2B1, KTI12, WDR25, RPP14, COX5A, ATP6V1H, RSPH10B2, CENPN, MBD3L2, URM1, USE1, GTF3C4, GTF3C5, OTOP1, MRPL28, PGGT1B, PEDS1-UBE2V1, PFDN2, TADA2B, AP1G1, SRRM2,
MSTO1, MRPL23, PEX7, MEPCE, TICRR, UBE4B, DACT3, AGAP4, BAZ2A, CDC7, RPL7L1, CDK10, TSEN2, AGPS, DCTN1, POLR2F, POT1, GOLGA8K, UBB, CDK5RAP2, UTP25, CFAP251, SRCAP, ELP4, RIOK1,
CMIP, SLC1A6, FAM193A, NLE1, BLTP2, LSM11, POLR3A, COPZ1, KANSL1, H2BC9, INTS2, NUFIP2, KDM2B, RNF187, CEP85, ERCC3, RPAIN, RBM12, EIF2B4, REXO1L1P, ZNF486, ARHGAP45, QRSL1, KAT8, RNF40,
ATMIN, DPH2, P2RY11, TSC2, AARS1, SHFL, ACTR10, ISCA1, CCDC144NL, PRSS53, RPP40, GET3, BAP1, MPHOSPH10, PI4KA, TNPO3, TUBE1, MRPL11, RNPC3, GCN1, SRPRB, TRIM35, ACAD9, COX6B1, MDC1,
NPLOC4, DHX16, RPIA, RPL22, MAGOH, MRPL13, CHD1, MRPS26, SNX33, DDX55, PISD, ZC3H8, HDLBP, WDR70, E4F1, PPP2R3C, CNOT9, METTL14, MRPL21, RYR3, SRPRA, MICOS13, PRKAR1A, FECH, TOP2A,
TIMM22, SMARCA5, C10orf88, DDX41, SLU7, RDH8, MAML2, NPIPA5, UCHL5, COA7, PRSS50, CMPK1, UBE2N, CCNL1, COX7C, MRPS23, PRAMEF5, ATP6V0D1, CENPI, PPIE, ISCA2, PPIAL4A, PPIAL4C, RPS21, ZNF316,
GOLGA6D, NOL6, ACTL9, TAF5L, TTF2, RAE1, LIMS3, LIMS4, NCBP3, SPACA3, SFPQ, DCPS, ZBTB17, MED27, NARS2, TRAPPC3, UNC45A, BRIP1, PRDM10, THG1L, EXOSC1, MRPL40, KAT2A, DDX52, ZNF598,
MAP2K1, TP53TG3D, CDH24, LCE1C, ZEB2, ALG11, CLSPN, ARHGAP11A, MRPL3, CUX2, GTF2H4, PTGIR, HAUS2, MRPL39, TPR, PSMA5, SAMM50, TENT4B, USP17L2, CCDC43, NUP153, ATP6V1C1, RPL29, H2AC11, PRMT2,
NPM3, RNF168, GON4L, KMT2D, TUBB3, HEATR3, EXTL1, MYBL2, ATXN10, NPRL2, SUPT4H1, UROS, EHD2, HEATR5B, UQCRQ, ATP5IF1, SPI1, USP32, FZR1, ICMT, NPIPA7, NPIPA8, PIGQ, BMAL2, TRAPPC11,
RHBG, ELOVL1, HTRA2, RFC4, RHOF, GGTLC2, KCNJ12, EIF2B5, CCDC61, CGB3, ANAPC15, ATG4D, MRPS18A, TUBGCP6, CFC1, EIF5B, LETM1, FAM86C1P, KANSL3, SETD1B, LIG1, DLGAP4, ERCC4, IPPK, IQCE,
HSP90B1, PNPLA6, RRP15, DDX3X, LCE1E, MRPL37, NFKB2, LUC7L2, PHLDB3, CFC1B, RPRD1A, DLST, HDAC6, SNRPA, TRPC1, NMD3, CERS2, CUL2, MRPS7, TMEM208, MIS12, NPIPB6, RPA3, ANKS1A, GLP2R,
NPIPA3, ZNF22, ATP2B1, CARNMT1, RSPH10B, PRPF40B, RPL17-C18orf32, MFRP, SLC22A12, WRAP73, CHKA, PFDN1, SMG6, SPATS2, OGT, AMHR2, EXOC7, PAN3, TRAPPC8, POLD1, SAFB, SNRPC, TCF3, ESF1, LSM6,
COX20, NUDT4, BRIX1, MCM5, ATP5F1A, MCRS1, KDELR1, NPAS1, PEX5, POP1, NUP62, PPP1R10, MRPL33, POFUT4, ACTG2, PDSS2, SUGP1, TUBB2A, RPF2, SMARCA4, DDX24, ORC3, CIT, DIAPH1, MRPL27,
KNL1, CDC42, CRX, DPH3P1, IRS2, KCNJ14, RRN3, BRD9, KRTAP4-8, FAAP100, HAUS3, USP8, ATP1B3, MRPS2, PEDS1, BRCA1, COG3, ECT2, EP400, GOLGA6C, TECR, MRPL10, RILPL2, GOLGA6L6, GTF3C2,
PLA2G4E, KIFC2, NCSTN, IPO11, ZNF705A, CENPE, CYP2E1, PLK4, SLC25A1, TRIM64B, H2AB2, H2AB3, TIMM44, PGAP6, DPY19L2, MBD3L3, REXO1, SIPA1, TBC1D1, UQCC3, MDN1, TARDBP, CDK7, SAP130, COX10,
PABIR1, IREB2, NMNAT1, TAF7, USP48, KRT78, ZWILCH, GTF2E2, SMARCB1, TSC1, FBXW9, RFFL, CRH, CFAP97, MRGBP, MRPL14, NFIX, RCE1, SARDH, CEP164, ALAS1, LMTK3, CCM2, FBXO41, HUWE1,
PDS5A, GOLGA8M, RBM33, ACAD8, TMEM160, INTS8, TOP3A, WDR5, ZNF423, ZNF219, PSMA4, NBPF11, SRF, MAP2K3, EMC2, NDUFV1, TUBA1B, BUB1, GNPNAT1, MED23, MYPOP, EIF4G1, PCNT, COQ6, CASP8AP2,
SNRNP27, DCLRE1B, GNG8, MTG1, SDHD, RTF2, TOPBP1, TSC22D4, BRD4, CXorf49, CXorf49B, DICER1, KRT17, MFN2, DOCK6, BOP1, SPCS2, SRGAP2B, SRGAP2C, WDR83, ATAD2B, MAN1C1, PITPNB, TFB2M, RPA2,
NUP155, PRKDC, SEC16A, CDAN1, EP300, PPP1R12A, TRPM2, ANLN, MRPL45, CTAGE6, MMP17, PLEKHA5, TEDC2, FTH1, HNRNPH2, EEF1G, F8A1, F8A2, F8A3, VMA12, PRKG2, KMT5A, CNOT2, ATG16L1, MBD3,
PRKAB1, SMARCD3, IK, AAAS, NUTM2B, EFCC1, TFAP4, NIPBL, OVCA2, SMG1, H2AJ, SMARCD1, MX1, MAPRE1, EXOSC8, MRPL18, TMEM164, MUS81, PPIH, PUS1, SZT2, TBCE, USP22, S1PR5, COQ2,
IVL, HACD2, ACSL4, TAF3, ZCCHC7, ZNF317, CHRNA10, NAA20, NUCLEOLIN, PRAM1, CREBZF, H2BC12, OGA, CRAMP1, IRX6, SEC63, IZUMO1, YKT6, CCDC27, NDUFA11, UTP3, KCNQ5, NOTCH2NLA, LAD1, MGLL,
TXN2, TRUB2, H2BC17, RNASEH2A, DIMT1, TAGLN2, INTS15, RBM27, TSG101, EIF3B, MED21, C3orf36, PRPF39, NOCT, DHX30, GAR1, GLRX3, ATP13A1, UQCRB, CIAPIN1, HAUS7, UBE2Q2P16, METTL17, MIIP, REC8,
SDHC, SOCS7, TIMM13, H2BC6, POTEG, GOLGA8H, PSMB1, BRMS1, KANSL2, MRPS28, TAF1A, ZNF394, SRP54, UQCR10, SPOP, EIF3F, PNPLA7, SLFNL1, GRK2, BPTF, GTF2F1, TSPAN10, DGCR8, NFRKB, ARID3C,
NOL11, GATAD2A, PRCC, ATPAF2, FAM20A, NUP188, PNMA8B, GOLGA6L10, USP17L12, IPO9, ANXA9, FCGR1A, RPAP2, CENPK, GPATCH1, NSUN2, ZNF205, EIF4E2, KRTAP2-1, KRTAP2-2, STRN, DDI2, MRPL55, TXN, ZNF843,
EMSY, LINC02873, TRA2B, KCNG4, PTHLH, TRIR, CELF6, RNF20, CCDC12, BRAF, SMARCC1, ELSPBP1, ARPC2, MRPL24, SATB2, SEC14L1, RAB6C, YLPM1, MYD88, NOL8, SCD5, GRM1, INPP5E, PGLS, CLASRP,
SNX15, VPS53, CTAGE15, LIN52, PPIAL4G, CHTF8, CORO6, PAF1, NTF4, SPATA31A7, ALG14, PCP2, PIP5K1A, ZRSR2, ABHD16A, PPP1R7, UBE2L3, MBD3L4, NXT1, TAF13, UGP2, AMY2B, BRD7, CABP5, CXXC1,
SMG8, ZNF675, ARHGAP22, NDUFAF3, EMP3, POTEJ, RPN2, AZIN1, RAB5C, RGPD2, SPNS2, SPATA31A5, TUFM, EHD1, NBAS, TOMM40, ARHGAP40, IGFL1, NSMCE4A, TXNRD1, CWC22, HMGB3, MED25, FKRP, FANCF,
SYT8, CHLSN, MEF2B, BORCS8-MEF2B, RBM26, AGAP7P, BCL2L1, NDC1, RNPS1, UNC119B, CDKN2AIP, TALDO1, EGR3, H2BC14, MYO1F, PRAMEF18, SRM, H2AC7, SBNO1, COQ5, ATXN7L1, PROK2, RAB7A, NOSIP, USB1,
KCNH4, LIN9, VDAC2, CCDC59, LPCAT3, RADIL, SPDYE6, JSRP1, ZBTB7A, FAM133B, KIF13B, PTDSS1, SPATA31A3, AASDHPPT, AOC1, CADM3, PFDN5, USP36, WDR44, WDR24, COX4I2, REM2, ARID1A, H2BC5, USPL1,
AKAP1, MRPL44, MRPS35, AKAP17A, FAM163B, PPP1R35, SRSF10, AP1M2, SPANXA1, SPANXA2, BCOR, FIS1, TMEM258, PDSS1, CIB2, ISY1-RAB43, NAIF1, DCAF15, RAB39A, BRCA2, EED, MGAT5B, MST1L, ANKHD1-EIF4EBP3, CDC6,
CTNNBL1, HDAC8, DHX36, EPS8L3, IFT54, ATP5PO, DBNL, RPS6KA4, SPTLC1, CRIP2, GEMIN6, MRPL15, GTF2H3, HPN, NUTM2A, TRIM49C, IDI1, ING3, EIF3J, PHAX, SLTM, TRMT10C, FAM185A, NDUFA2, STK11IP,
TPRX1, LINGO4, LMNTD2, DNAJC11, GPC2, NMT1, TMEM114, TRIM48, COPG1, PPP1R9B, RHOG, VPS29, KLHL11, SENP1, VWA7, CLASP2, HNRNPCL1, SLC35G6, FAM171B, CCER2, MAP3K7, PPP2R2D, MUC20, PDCL, SP3,
ADAT2, CDRT15, GFM2, RRP1B, CCDC116, FOXM1, SEH1L, SPINDOC, CNOT10, EMC10, RSPH6A, PCARE, COL5A3, ICE1, MARCHF6, TRIM73, UXS1, BTF3L4, GNB3, MEIS3, DNAJC8, USP17L3, AP2B1, EIF3M, MRPS15,
TMA7, EAPP, SINHCAF, TRIP13, NOPCHAP1, PPP1R2, INHBA, KIAA1614, FBXO42, RRP9, HSPD1, NPEPL1, QRICH1, USP17L15, YBX1, NONO, NYAP1, PRP4K, U2SURP, CREBBP, AMOTL1, EDC4, SHLD2, VEZT, ZFR,
TFAM, ZBTB1, ADGRB2, LCN10, PRAMEF6, RNASEH1, TP53, CPD, PRMT2IP, XPO5, ANGPTL6, RRP12, SCRIB, BUD13, EVC2, FAM180B, FOXD4L4, MRPL22, FER1L5, LDHC, REP15, TLNRD1, NFKBIE, SEC24C, SPDYE2,
SPDYE2B, SPTBN5, MED10, TMEM239, PBXIP1, COX16, NAE1, NCLN, NCOA5, TOM1L1, MRPL51, TIMM29, TRIM33, ADRM1, GEMIN2, PDCL3, YIPF3, RPL36A, MAGEA4, TNPO1, WIPF1, AHNAK2, ATXN2L, C4orf46, DPF2,
PARS2, PELO, POTED, POTEF, CAPN9, EXOC1, SELENOW, LIPT1, CEBPE, FBXL17, GOLGA6L9, UBE2T, CPSF4, CUL1, EVX2, POLM, ATP5MG, SUDS3, ZNF747, PEX2, GALE, INS-IGF2, LZTS3, RBM10, GGNBP2,
ARFRP1, DHX34, FRG1, INTS4, RSBN1L, FGF21, ATP5PB, PPP5C, TAF12, FANCM, GPHRB, TPSG1, SMC6, MRPL48, TMEM115, TMEM167A, TRMT6, PGBDF, GATC, RBP3, RNF121, RUNDC3A, ANTXRL, FBXL12, GPS2,
MTRNR2L5, SPDEF, MLLT6, SCO1, SPAG11A, TNPO2, TUBA1C, ATAD5, NUGGC, RIPOR1, FOXD4L1, FUBP1, RPRD2, TTBK1, UQCRH, SNAPC1, HASPIN, KBTBD11, SCUBE1, ACRBP, EXOSC5, CRACD, CHMP5, NBPF1, GSDMA,
IFNA14, MTERF4, NOLC1, TUBA3C, SRPK3, VPS52, SLC35E3, UBXN1, ELP2, EZH1, PHETA1, PGLYRP1, TNS2, USP35, FANCI, INO80E, BIRC7, CSTF3, LRRC41, SRP14, SSBP1, TOMM20, HSPA4, WDR26, CCR10,
HM13, GET4, GPR152, ESPN
